Gene list: CRCGN010_HEPG2_24H:C05
Species: Homo sapiens
Database: Harmonizome dataset Carcinogenome Chemical Perturbation Carcinogenicity Signatures
Description: tert-butylhydroquinone 2.5 um perturbation at 24 h in HEPG2 (Carcinogenome)
Set type: small molecule perturbation
Association: gene-small molecule perturbation associations by differential expression of gene following small molecule perturbation
Measurement: gene expression by L1000 assay

Increased expression (29):
- CCL2 (C-C motif chemokine ligand 2)
- NMU (neuromedin U)
- GATA3 (GATA binding protein 3)
- STIMATE (STIM activating enhancer)
- LPAR2 (lysophosphatidic acid receptor 2)
- CHN1 (chimerin 1)
- TREM1 (triggering receptor expressed on myeloid cells 1)
- NUP133 (nucleoporin 133)
- C2CD2 (C2 calcium dependent domain containing 2)
- PMM2 (phosphomannomutase 2)
- SOCS2 (suppressor of cytokine signaling 2)
- JADE2 (jade family PHD finger 2)
- PLSCR3 (phospholipid scramblase 3)
- VAV3 (vav guanine nucleotide exchange factor 3)
- ETS1 (ETS proto-oncogene 1, transcription factor)
- GARRE1 (granule associated Rac and RHOG effector 1)
- TXNRD1 (thioredoxin reductase 1)
- VGLL4 (vestigial like family member 4)
- IKZF1 (IKAROS family zinc finger 1)
- CD40 (CD40 molecule)
- CCNF (cyclin F)
- RRS1 (regulator of ribosome synthesis 1)
- PHKA1 (phosphorylase kinase regulatory subunit alpha 1)
- NPDC1 (neural proliferation, differentiation and control 1)
- CTSL (cathepsin L)
- DYRK3 (dual specificity tyrosine phosphorylation regulated kinase 3)
- TRIM13 (tripartite motif containing 13)
- KLRB1 (killer cell lectin like receptor B1)
- PRR15L (proline rich 15 like)

Decreased expression (15):
- IARS2 (isoleucyl-tRNA synthetase 2, mitochondrial)
- HERPUD1 (homocysteine inducible ER protein with ubiquitin like domain 1)
- ZMIZ1 (zinc finger MIZ-type containing 1)
- FGFR4 (fibroblast growth factor receptor 4)
- OXA1L (OXA1L mitochondrial inner membrane insertase)
- VAT1 (vesicle amine transport 1)
- PCNA (proliferating cell nuclear antigen)
- TCTN1 (tectonic family member 1)
- SLC35F2 (solute carrier family 35 member F2)
- SLC7A5 (solute carrier family 7 member 5)
- DDX3Y (DEAD-box helicase 3 Y-linked)
- FASTKD5 (FASTK mitochondrial RNA regulator 5)
- PCK2 (phosphoenolpyruvate carboxykinase 2, mitochondrial)
- GAL3ST1 (galactose-3-O-sulfotransferase 1)
- ACAA1 (acetyl-CoA acyltransferase 1)
